LJP005 HA1E 24H-GSK-690693-3.33
Homo sapiens, Enrichr library LINCS L1000 Chem Pert

Set type: genes differentially expressed after treatment with a drug or compound
Resource: https://clue.io/

Up-regulated or higher (23):
CD44 CAPN3 ZBTB16 NQO1 SEPTIN4 DAAM1 PFKL MSH6 COL5A2 TXNIP DEPP1 GFOD1 KLK5 EDN1 ENPP2 OXTR CLEC11A FABP4 TACC1 TNNT1 AZU1 TIMP3 IRS2

Down-regulated or lower (44):
ABCC5, AKR1B10, ALDH1A1, ALDOA, AP2B1, BIRC3, CD69, CHST15, COL14A1, CPD, CRISPLD2, CSGALNACT1, CXCL1, CXCL14, CXCL6, CXCL8, CYP1B1, DCLK1, DDIT4, DPP4, DSE, EMP3, EREG, FHL1, ITM2C,
KLF4, LEF1, MET, MMP7, NEAT1, NPR3, NRIP1, PAX8, PLBD1, PON2, RRS1, S100A10, SCD5, SERPINE2, SFN, SRC, TNC, TNFAIP2, VCAN
